CPC009 A549 6H-BRD-A16820783-10.0
Homo sapiens, Enrichr library LINCS L1000 Chem Pert

Set type: genes differentially expressed after treatment with a drug or compound
Resource: https://clue.io/

Up-regulated or higher (70):
AAGAB ADH5 AICDA AKIRIN2-AS1 ALDH7A1 ANXA11 ARHGAP22 ASAP3 ASPH ASPN ATP2B1 ATP6V1C1 ATXN2L BCKDK BCL10 BHLHE40 BIRC2 BOP1 BTBD3 C10orf95 CACNA1A CALM1 CCDC33 CCDC40 CCDC81
CCL19 CCR9 CD33 CD3E CD8B CENPE CHCHD7 CHRNG CIB2 CPNE6 CREB1 CRNN CYP2A7 DCP1A DCPS DENR DICER1 DLEC1 DNAH3 DNASE2 DOCK2 DYRK1A FAM149B1 FBXO24 FOXF1
GAR1 GNL3L HOMER2 HSPA13 HYAL4 JPT2 KAT8 KCTD5 LSM14A NOS3 NPY NR3C1 PPARG PPIL2 PTPN21 PTPRK REX1BD SLC30A10 XBP1 ZNF589

Down-regulated or lower (24):
RNMT PTMA LRRC15 PLXNB2 TUBB6 ASGR1 ATP2A3 NCKAP1 CACNA1I ITGB5 IL13RA1 CLEC16A NOX4 TADA3 CXCL2 DMAC2L MPP3 TMEM97 CALU AGXT NR4A2 PTK2B ATP5MJ SNX11
